CPC017 A549 6H-obaa-10.0
Homo sapiens, Enrichr library LINCS L1000 Chem Pert

Set type: genes differentially expressed after treatment with a drug or compound
Resource: https://clue.io/

Up-regulated or higher (90):
- ABHD6 (abhydrolase domain containing 6, acylglycerol lipase)
- ACLY (ATP citrate lyase)
- ADRA1A (adrenoceptor alpha 1A)
- AKAP13 (A-kinase anchoring protein 13)
- ALG12 (ALG12 alpha-1,6-mannosyltransferase)
- ARID4B (AT-rich interaction domain 4B)
- ATP2A3 (ATPase sarcoplasmic/endoplasmic reticulum Ca2+ transporting 3)
- ATXN10 (ataxin 10)
- B9D2 (B9 domain containing 2)
- BAD (BCL2 associated agonist of cell death)
- BLTP2 (bridge-like lipid transfer protein family member 2)
- BRD3OS (BRD3 opposite strand)
- CCDC86 (coiled-coil domain containing 86)
- CDH3 (cadherin 3)
- CEP76 (centrosomal protein 76)
- CSK (C-terminal Src kinase)
- DBI (diazepam binding inhibitor, acyl-CoA binding protein)
- DKFZP434A062 (uncharacterized LOC26102)
- DLEC1 (DLEC1 cilia and flagella associated protein)
- DNMT1 (DNA methyltransferase 1)
- DTNA (dystrobrevin alpha)
- DUSP6 (dual specificity phosphatase 6)
- EFCAB14 (EF-hand calcium binding domain 14)
- ETS1 (ETS proto-oncogene 1, transcription factor)
- FAM234B (family with sequence similarity 234 member B)
- FTSJ1 (FtsJ RNA 2'-O-methyltransferase 1)
- GABPB1 (GA binding protein transcription factor subunit beta 1)
- GYG2 (glycogenin 2)
- HAVCR1 (hepatitis A virus cellular receptor 1)
- HAX1 (HCLS1 associated protein X-1)
- HMGA2 (high mobility group AT-hook 2)
- HNRNPA3 (heterogeneous nuclear ribonucleoprotein A3)
- HTR5A (5-hydroxytryptamine receptor 5A)
- HUNK (hormonally up-regulated Neu-associated kinase)
- HUS1 (HUS1 checkpoint clamp component)
- IER3IP1 (immediate early response 3 interacting protein 1)
- IFI44L (interferon induced protein 44 like)
- IFT81 (intraflagellar transport 81)
- IGF1R (insulin like growth factor 1 receptor)
- IGSF9B (immunoglobulin superfamily member 9B)
- IL13RA1 (interleukin 13 receptor subunit alpha 1)
- IL16 (interleukin 16)
- IL22RA1 (interleukin 22 receptor subunit alpha 1)
- IL27RA (interleukin 27 receptor subunit alpha)
- IL6ST (interleukin 6 cytokine family signal transducer)
- ITGA2B (integrin subunit alpha 2b)
- ITPR1 (inositol 1,4,5-trisphosphate receptor type 1)
- JAK3 (Janus kinase 3)
- JUN (Jun proto-oncogene, AP-1 transcription factor subunit)
- KCNH6 (potassium voltage-gated channel subfamily H member 6)
- KDM5B (lysine demethylase 5B)
- KIAA0509
- KIAA0513 (KIAA0513)
- KNG1 (kininogen 1)
- LILRB3 (leukocyte immunoglobulin like receptor B3)
- LOX (lysyl oxidase)
- LRPAP1 (LDL receptor related protein associated protein 1)
- MAP2K2 (mitogen-activated protein kinase kinase 2)
- MAP2K7 (mitogen-activated protein kinase kinase 7)
- MEIS3P1 (Meis homeobox 3 pseudogene 1)
- MIS18A (MIS18 kinetochore protein A)
- MSX1 (msh homeobox 1)
- MT1G (metallothionein 1G)
- MTMR7 (myotubularin related protein 7)
- NBR1 (NBR1 autophagy cargo receptor)
- NCR3 (natural cytotoxicity triggering receptor 3)
- NR0B1 (nuclear receptor subfamily 0 group B member 1)
- NR0B2 (nuclear receptor subfamily 0 group B member 2)
- NR4A3 (nuclear receptor subfamily 4 group A member 3)
- NRIP3 (nuclear receptor interacting protein 3)
- PAK1 (p21 (RAC1) activated kinase 1)
- PATJ (PATJ crumbs cell polarity complex component)
- PDK3 (pyruvate dehydrogenase kinase 3)
- PLXNB2 (plexin B2)
- PPFIBP2 (PPFIB scaffold protein 2)
- PPIA (peptidylprolyl isomerase A)
- PPP1CA (protein phosphatase 1 catalytic subunit alpha)
- PPP6R1 (protein phosphatase 6 regulatory subunit 1)
- PRNP (prion protein (Kanno blood group))
- PVALB (parvalbumin)
- SFRP1 (secreted frizzled related protein 1)
- ST8SIA3 (ST8 alpha-N-acetyl-neuraminide alpha-2,8-sialyltransferase 3)
- TANC2 (tetratricopeptide repeat, ankyrin repeat and coiled-coil containing 2)
- TBC1D1 (TBC1 domain family member 1)
- TDRD3 (tudor domain containing 3)
- TGFB2 (transforming growth factor beta 2)
- TM4SF1 (transmembrane 4 L six family member 1)
- TM9SF1 (transmembrane 9 superfamily member 1)
- UBR7 (ubiquitin protein ligase E3 component n-recognin 7)
- ULK2 (unc-51 like autophagy activating kinase 2)

Down-regulated or lower (93):
- ACO2 (aconitase 2)
- APOC4 (apolipoprotein C4)
- RAB27A (RAB27A, member RAS oncogene family)
- CACNA1I (calcium voltage-gated channel subunit alpha1 I)
- CACNG5 (calcium voltage-gated channel auxiliary subunit gamma 5)
- BRCA2 (BRCA2 DNA repair associated)
- HNRNPH2 (heterogeneous nuclear ribonucleoprotein H2)
- CASKIN2 (CASK interacting protein 2)
- COMT (catechol-O-methyltransferase)
- ERBB2 (erb-b2 receptor tyrosine kinase 2)
- EIF4B (eukaryotic translation initiation factor 4B)
- HDC (histidine decarboxylase)
- CLN3 (CLN3 lysosomal/endosomal transmembrane protein, battenin)
- CD86 (CD86 molecule)
- H3C11 (H3 clustered histone 11)
- NALF2 (NALCN channel auxiliary factor 2)
- STX1A (syntaxin 1A)
- AP3S2 (adaptor related protein complex 3 subunit sigma 2)
- EHMT1 (euchromatic histone lysine methyltransferase 1)
- ASMT (acetylserotonin O-methyltransferase)
- ADCY2 (adenylate cyclase 2)
- BCAN (brevican)
- HADHB (hydroxyacyl-CoA dehydrogenase trifunctional multienzyme complex subunit beta)
- BNC2 (basonuclin zinc finger protein 2)
- CCL5 (C-C motif chemokine ligand 5)
- ARMH3 (armadillo like helical domain containing 3)
- MYLK (myosin light chain kinase)
- DNTTIP2 (deoxynucleotidyltransferase terminal interacting protein 2)
- CD81 (CD81 molecule)
- ADH7 (alcohol dehydrogenase 7 (class IV), mu or sigma polypeptide)
- FAM120A (family with sequence similarity 120 member A)
- GATA3 (GATA binding protein 3)
- EPHA7 (EPH receptor A7)
- GABRA4 (gamma-aminobutyric acid type A receptor subunit alpha4)
- MLF1 (myeloid leukemia factor 1)
- ERG (ETS transcription factor ERG)
- CACNG4 (calcium voltage-gated channel auxiliary subunit gamma 4)
- ZNF862 (zinc finger protein 862)
- ACADL (acyl-CoA dehydrogenase long chain)
- FTH1P5 (ferritin heavy chain 1 pseudogene 5)
- DNAI2 (dynein axonemal intermediate chain 2)
- HCG4B (HLA complex group 4B)
- ALMS1 (ALMS1 centrosome and basal body associated protein)
- CAPZA2 (capping actin protein of muscle Z-line subunit alpha 2)
- ADGRB1 (adhesion G protein-coupled receptor B1)
- KCTD5 (potassium channel tetramerization domain containing 5)
- DHRS9 (dehydrogenase/reductase 9)
- ATP6V1C1 (ATPase H+ transporting V1 subunit C1)
- BHMT2 (betaine--homocysteine S-methyltransferase 2)
- AMPD2 (adenosine monophosphate deaminase 2)
- CD8A (CD8 subunit alpha)
- B3GALT1 (beta-1,3-galactosyltransferase 1)
- CDKN1C (cyclin dependent kinase inhibitor 1C)
- XPNPEP2 (X-prolyl aminopeptidase 2)
- ERLIN1 (ER lipid raft associated 1)
- HEMK1 (HemK methyltransferase 1, mitochondrial release factors N(5)-glutamine)
- FMO2 (flavin containing dimethylaniline monoxygenase 2)
- EVA1B (eva-1 homolog B)
- CMAS (cytidine monophosphate N-acetylneuraminic acid synthetase)
- ARTN (artemin)
- DUSP7 (dual specificity phosphatase 7)
- DKK3 (dickkopf Wnt signaling pathway inhibitor 3)
- ASAP3 (ArfGAP with SH3 domain, ankyrin repeat and PH domain 3)
- DNAH17 (dynein axonemal heavy chain 17)
- MTERF3 (mitochondrial transcription termination factor 3)
- HADHA (hydroxyacyl-CoA dehydrogenase trifunctional multienzyme complex subunit alpha)
- B4GALT7 (beta-1,4-galactosyltransferase 7)
- CAPRIN2 (caprin family member 2)
- ABCC3 (ATP binding cassette subfamily C member 3)
- IKBKE (inhibitor of nuclear factor kappa B kinase subunit epsilon)
- AAK1 (AP2 associated kinase 1)
- GPR22 (G protein-coupled receptor 22)
- CIB2 (calcium and integrin binding family member 2)
- CDHR1 (cadherin related family member 1)
- GHITM (growth hormone inducible transmembrane protein)
- BRF1 (BRF1 general transcription factor IIIB subunit)
- APOA1 (apolipoprotein A1)
- INTS15 (integrator complex subunit 15)
- AOAH (acyloxyacyl hydrolase)
- CEP135 (centrosomal protein 135)
- ANKRA2 (ankyrin repeat family A member 2)
- ANKRD12 (ankyrin repeat domain 12)
- CHI3L1 (chitinase 3 like 1)
- AHNAK (AHNAK nucleoprotein)
- DNASE1L1 (deoxyribonuclease 1 like 1)
- ARHGAP25 (Rho GTPase activating protein 25)
- ASGR2 (asialoglycoprotein receptor 2)
- GTF2E2 (general transcription factor IIE subunit 2)
- GAPDH (glyceraldehyde-3-phosphate dehydrogenase)
- HSD17B12 (hydroxysteroid 17-beta dehydrogenase 12)
- BAHD1 (bromo adjacent homology domain containing 1)
- AP1M2 (adaptor related protein complex 1 subunit mu 2)
- HEY1 (hes related family bHLH transcription factor with YRPW motif 1)
